# monorden-5579

Organism: Homo sapiens
Source: Enrichr library Old CMAP
Set type: genes differentially expressed after treatment with a drug or compound
Resource: http://www.broadinstitute.org/cmap/

Up-regulated or higher (100):
BAG2, MEP1B, INHBA, HLF, SLC30A3, JAG1, RABGGTB, NBL1, SH3BGR, CTSZ, TSC2, SIRPB1, HSPA1L, SYNDIG1, SLC5A3, LHX1, HOXA11, HMOX1, P2RY1, RAB36, SLC7A11, PHF3, CSRP2, KCNJ5, DEPP1,
BICDL1, RFPL2, HSPA6, ZNF329, ME1, ZNF227, MGC2889, RHEB, SPOCK2, SLC34A2, SOX9, QKI, MICAL2, ZNF334, RAI2, EDNRA, CEP72, ALOX15, CCDC88A, DNAJA1, SRCAP, NPR3, DIO2, KIF1C, CALCR,
GADD45A, ATAT1, RPLP2, MLLT11, FGFR2, ADCY7, NINJ2, MDM2, TENT5C, RGS2, HSPA4L, CLIC2, INE1, IL6R, CHRNA2, CD6, ZNF235, EMC3, CHORDC1, FH, MN1, LMTK1, DIP2C, STYK1, GFI1,
CDK18, ZNF10, CACYBP, HSPH1, TIMP3, ZNF423, ZNF682, DPF1, ABHD3, SERPINH1, P4HA2, AKR1B1, UBE2L3, BST2, DNAJB1, BIN1, MAN1A2, DNAJB4, ZSCAN26, PPID, NR3C1, CCNG2, IL2RB, NAP1L2, PMAIP1

Down-regulated or lower (100):
- ABCA7 (ATP binding cassette subfamily A member 7)
- ALPK1 (alpha kinase 1)
- AOPEP (aminopeptidase O (putative))
- ARHGEF1 (Rho guanine nucleotide exchange factor 1)
- ARHGEF17 (Rho guanine nucleotide exchange factor 17)
- BAHCC1 (BAH domain and coiled-coil containing 1)
- BLM (BLM RecQ like helicase)
- BYSL (bystin like)
- C1orf159 (chromosome 1 open reading frame 159)
- C5AR2 (complement C5a receptor 2)
- CA5BP1 (carbonic anhydrase 5B pseudogene 1)
- CABYR (calcium binding tyrosine phosphorylation regulated)
- CD1A (CD1a molecule)
- CDK20 (cyclin dependent kinase 20)
- CLCF1 (cardiotrophin like cytokine factor 1)
- COL9A2 (collagen type IX alpha 2 chain)
- CYP1A1 (cytochrome P450 family 1 subfamily A member 1)
- DENND2B (DENN domain containing 2B)
- DRC9 (dynein regulatory complex subunit 9)
- DUSP2 (dual specificity phosphatase 2)
- EFNA3 (ephrin A3)
- EGR3 (early growth response 3)
- ENTREP1 (endosomal transmembrane epsin interactor 1)
- ERCC5 (ERCC excision repair 5, endonuclease)
- ERN2 (endoplasmic reticulum to nucleus signaling 2)
- FAM120C (family with sequence similarity 120 member C)
- FER (FER tyrosine kinase)
- FLJ11710
- FSTL3 (follistatin like 3)
- GABRB2 (gamma-aminobutyric acid type A receptor subunit beta2)
- GLB1L (galactosidase beta 1 like)
- H2AC16 (H2A clustered histone 16)
- HDAC5 (histone deacetylase 5)
- HERC3 (HECT and RLD domain containing E3 ubiquitin protein ligase 3)
- HERC5 (HECT and RLD domain containing E3 ubiquitin protein ligase 5)
- HLA-DRB1 (major histocompatibility complex, class II, DR beta 1)
- HOXA4 (homeobox A4)
- ID1 (inhibitor of DNA binding 1)
- IQCC (IQ motif containing C)
- KANSL1L (KAT8 regulatory NSL complex subunit 1 like)
- KDM5C (lysine demethylase 5C)
- KLRG1 (killer cell lectin like receptor G1)
- LIN7A (lin-7 cell polarity scaffold A)
- LINC00115 (long independently transcribed non-coding RNA 115)
- LMCD1 (LIM and cysteine rich domains 1)
- LMO2 (LIM domain only 2)
- LMTK2 (lemur tail kinase 2)
- LRP5L (LDL receptor related protein 5 like (pseudogene))
- MRNIP (MRN complex interacting protein)
- MYC (MYC proto-oncogene, bHLH transcription factor)
- NRSN2 (neurensin 2)
- OR1D2 (olfactory receptor family 1 subfamily D member 2)
- OR7E156P (olfactory receptor family 7 subfamily E member 156 pseudogene)
- OR7E47P (olfactory receptor family 7 subfamily E member 47 pseudogene)
- OSGEPL1 (O-sialoglycoprotein endopeptidase like 1)
- OVGP1 (oviductal glycoprotein 1)
- PCDHA9 (protocadherin alpha 9)
- PITPNM1 (phosphatidylinositol transfer protein membrane associated 1)
- PLSCR4 (phospholipid scramblase 4)
- PODXL2 (podocalyxin like 2)
- POM121 (POM121 transmembrane nucleoporin)
- PRELID3A (PRELI domain containing 3A)
- PRKCD (protein kinase C delta)
- PRPH (peripherin)
- PTPRS (protein tyrosine phosphatase receptor type S)
- PTPRU (protein tyrosine phosphatase receptor type U)
- PUS1 (pseudouridine synthase 1)
- RAB30 (RAB30, member RAS oncogene family)
- RNF19A (ring finger protein 19A, RBR E3 ubiquitin protein ligase)
- RPP25 (ribonuclease P/MRP subunit p25)
- RRP1 (ribosomal RNA processing 1)
- S100A9 (S100 calcium binding protein A9)
- SAP30L-AS1 (SAP30L and GALNT10 antisense RNA 1)
- SCN1B (sodium voltage-gated channel beta subunit 1)
- SGCE (sarcoglycan epsilon)
- SIRT2 (sirtuin 2)
- SLC25A28 (solute carrier family 25 member 28)
- SLC2A11 (solute carrier family 2 member 11)
- SLCO2A1 (solute carrier organic anion transporter family member 2A1)
- SLPI (secretory leukocyte peptidase inhibitor)
- SNAPC2 (small nuclear RNA activating complex polypeptide 2)
- SND1-IT1 (SND1 intronic transcript 1)
- STAG3 (STAG3 cohesin complex component)
- SYNC (syncoilin, intermediate filament protein)
- SYTL2 (synaptotagmin like 2)
- TAP1 (transporter 1, ATP binding cassette subfamily B member)
- TCHH (trichohyalin)
- THBS3 (thrombospondin 3)
- THEM6 (thioesterase superfamily member 6)
- TMEM121 (transmembrane protein 121)
- TMEM51 (transmembrane protein 51)
- TRABD (TraB domain containing)
- TRIM25 (tripartite motif containing 25)
- TWNK (twinkle mtDNA helicase)
- VIM (vimentin)
- VPS33A (VPS33A core subunit of CORVET and HOPS complexes)
- YJU2B (YJU2 splicing factor homolog B)
- ZNF219 (zinc finger protein 219)
- ZNF639 (zinc finger protein 639)
- ZNF787 (zinc finger protein 787)
